CPC008 HT29 6H-ncgc00241069-01-10.0
Homo sapiens, Enrichr library LINCS L1000 Chem Pert

Set type: genes differentially expressed after treatment with a drug or compound
Resource: https://clue.io/

Up-regulated or higher (9):
- ANO2 (anoctamin 2)
- BMP2K (BMP2 inducible kinase)
- CDC14B (cell division cycle 14B)
- COL8A1 (collagen type VIII alpha 1 chain)
- CREM (cAMP responsive element modulator)
- DHRS2 (dehydrogenase/reductase 2)
- ENPP1 (ectonucleotide pyrophosphatase/phosphodiesterase 1)
- MNAT1 (MNAT1 component of CDK activating kinase)
- TIMELESS (timeless circadian regulator)

Down-regulated or lower (20):
- L1CAM (L1 cell adhesion molecule)
- HS3ST3A1 (heparan sulfate-glucosamine 3-sulfotransferase 3A1)
- AASS (aminoadipate-semialdehyde synthase)
- HUS1 (HUS1 checkpoint clamp component)
- OR10J1 (olfactory receptor family 10 subfamily J member 1)
- INTS9 (integrator complex subunit 9)
- TMT1A (thiol methyltransferase 1A)
- PREPL (prolyl endopeptidase like)
- KCNJ12 (potassium inwardly rectifying channel subfamily J member 12)
- UBR7 (ubiquitin protein ligase E3 component n-recognin 7)
- COCH (cochlin)
- ARID4B (AT-rich interaction domain 4B)
- IGF1R (insulin like growth factor 1 receptor)
- IDUA (alpha-L-iduronidase)
- CCNB2 (cyclin B2)
- OPRM1 (opioid receptor mu 1)
- KDM3A (lysine demethylase 3A)
- SLC26A1 (solute carrier family 26 member 1)
- LAMB4 (laminin subunit beta 4)
- ITGA2 (integrin subunit alpha 2)
